Organism: Rattus norvegicus
Source: Enrichr library DrugMatrix
Set type: genes differentially expressed in rat or human cells and tissues after a compound
Resource: https://ntp.niehs.nih.gov/drugmatrix/

Up-regulated or higher (295):
Abcd3, Abhd6, Acaa1b, Acadl, Acads, Acadvl, Acox1, Acp2, Acsl4, Acsm2, Acy1, Adh1c, Adi1, Adtrp, Afg3l2, Ahcy, Aif1, Ak2, Ak4, Akr1c14, Akr7a3, Alas1, Aox1, Ap2m1, Arf4,
Arf5, Arl8b, As3mt, Asic3, Tat, Atp1b1, Atp2b1, Atp5f1d, Avpr1a, Bcap31, Bpnt1, Bri3, Bsg, Bud31, C1h11orf58, C1qc, Canx, Cavin3, Ccdc86, Ccl6, Cd74, Cdc42ep4, Cdv3l1, Cebpa, Cfap20,
Cib1, Cldn3, Clu, Col4a1, Cox5a, Cox7a2l, Cpt1a, Cpt2, Crat, Creg1, Cstb, Ctsh, Ctsl, Cyb5a, Cyp17a1, Cyp1a1, Cyp1a2, Cyp2c6, Cyp2e1, Dazap1, Dcxr, Ddc, Decr1, Dgat2, Uox,
Dohh, Ebp, Ehhadh, Eif4a1, Eif4ebp1, Eif5, Enc1, Enpp2, Ephx1, Ephx2, Erap1, Esd, F10, Fabp1, Fabp7, Fads2, Fahd2a, Fetub, Fmo3, Fmo5, Furin, Gadd45a, Gamt, Gars1, Gc,
Gck, Gda, Gdf15, Gemin6, Glul, Glyatl2, Gspt1, Gsta3, Guk1, Gys2, Hacl1, Hadhb, Herpud1, Hmgcr, Hmgn1, Hmox1, Hpn, Hprt1, Hsd17b2, Iars1, Ifrd1, Igfbp2, Igfbp3, Il6r, Itih4,
Jkamp, Klf15, Klf9, Lamtor2, Lamtor4, Larp4b, LOC103690178, Lrpap1, Lsm5, Man1a1, Marchf6, Masp2, Mat1a, Mbl1, Mcrip2, Med11, Mfge8, Mfsd2a, Mgmt, Minpp1, Mlycd, Mmgt2, Mrpl43, Mtarc2, Mtss1,
Mvk, Myadm, Naxe, Ndufb10, Ndufb7, Nmt1, Nop58, Npm1, Nqo1, Nr0b2, Nr1h4, Nt5m, Nudt4, P4hb, Pah, Paxx, Pbld1, Pcbp1, Pcf11, Pcp4l1, Pcsk6, Pdk2, Pdk4, Pdlim1, Pdrg1,
Pemt, Per1, Pfkfb1, Pgcka1, Pigu, Pitpnb, Pkdcc, Pkp4, Plbd1, Plbd2, Plec, Plg, Plpbp, Pmpca, Pmvk, Pnpla2, Pold4, Polg2, Ppan, Ppcs, Ppp2cb, Ppp4r3a, Prdx4, Prlr, Proc,
Psat1, Psmb4, Pxmp4, Rab5if, Rapgef4, Rapgef5, Rcl1, Reep6, RGD1563521, RGD1564906, Rnase4, Rnf10, Rnf130, Rnf139, Rnf5, Rpl23, Rpl6, Rps11, Rps20, Rps6, Rps8, Rpsa, Rsl1d1, RT1-Da, Sap18,
Sar1b, Scarb1, Sdf2l1, Sds, Sec31a, Selenbp1, Selenoi, Serpina11, Serpina3c, Serpind1, Shmt2, Slc25a10, Slc25a20, Slc25a33, Slc27a2, Slc2a2, Slc38a2, Slc38a3, Slc3a2, Slc40a1, Slc6a13, Slpi, Snrpb, Snw1, Sod1,
Sorbs1, Sparc, Sptbn1, Srd5a1, Stard10, Stat3, Sts, Suclg1, Sult2a1, Tacr1, Taf4, Tcp1, Tfrc, Thada, Timm13, Timm8a1, Tmem126a, Tmem14c, Tmem150a, Tnfrsf1a, Tp53i13, Tsc22d3, Tsku, Tuba1b, Tyrobp,
Uba2, Ube2b, Ube2g2, Ube4b, Ubl3, Ubqln1, Ubxn6, Ufsp2, UGT1A6, Urah, Usp2, Vdac3, Vkorc1, Vnn1, Vrk3, Yars1, Zeb1, Zfand6, Zfp189, Zfp354a

Down-regulated or lower (305):
Abcb11, Abcc6, Acaa2, Acad8, Acat1, Acly, Acox2, Acp3, Adipor2, Adora3, Adra2b, Agl, Agxt2, Akap4, Akr1a1, Akr1d1, Alad, Alb, Aldh3a2, Amfr, Ang, Anp32a, Apcs, Apoa1, Apoa2,
Apoa5, Apoc1, Arap1, Arg1, Arhgef19, Atosa, Atp5f1c, Atp5mc1, Atp5mc2, Atp5pb, Atp5po, Azgp1, Baat, Banf1, C13h1orf115, C3, C4bpa, Ca3, Capn15, Carhsp1, Cd14, Cd302, Cdc50a, Cdh1, Cdo1,
Chst10, Cib2, Cideb, Cisd1, Clec4f, Clp1, Cmpk1, Cnppd1, Coa5, Cog2, Copb2, Cops9, Cox14, Cp, Cpb2, Cpeb4, Crym, Cth, Cul3, Cxcl12, Cxxc5, Cycs, Cyp2a2, Cyp2c11, Cyp3a18,
Dapk1, Ddx6, Degs1, Depp1, Dhrs1, Dhtkd1, Dlc1, Dnajc3, Dnase1l3, Dnpep, Dpp7, Dpyd, Dpys, Dusp7, Ebpl, Echdc2, Ei24, Ethe1, Faap24, Fahd1, Fbxo9, Fgb, Fmo1, Ftcd, Fth1,
G0s2, G6pc1, Gbe1, Gchfr, Gckr, Gclm, Gdi2, Ghdc, Gjb1, Gldc, Glod5, Gnmt, Grhpr, Gsta2, Gstm1, Gstt3, Gucy1b2, Hadh, Hao2, Havcr1, Hectd1, Helz2, Hmga2, Hp, Hrg,
Hrk, HSD3B, Hsd3b7, Hspe1, Ibsp, Icam1, Id2, Id3, Ier2, Immt, Insig2, Isca2, Itih3, Jade1, Kank1, Kat2b, Kcna2, Kdelr2, Khk, Ldha, Ldhal1, Ldhd, Llph-ps1, LOC120101643, LOC302085,
LOC685548, Ltap1, Lypla1, Maob, Map2k5, Mat2b, Mcee, Mdh2, Mgat3, Mgst1, Mpc1, Mpnd, Mrpl15, Mrpl28, Mrps23, Mrps35, Mrps5, Mrps7, Msrb1, Mxd4, Naxd, Ndufa10l1, Ndufb8, Ndufs2, Nedd4,
Nedd8, Nipsnap1, Nit1, Nlgn2, Nme2, Notch2, Npc2, Nptxr, Nrbp2, Nrep, Nsdhl, Nt5e, Nupr1, Oaf, Orm1, Osgin1, Ostf1, Otc, Ovca2, Pabir1, Pccb, Pck1, Pcmtd2, Pecr, Peli1,
Pfdn5, Pgam1, Pgap6, Phlda3, Pip5k1c, Pklr, Plpp3, Pnrc1, Pnrc2, Pon1, Popdc2, Ppa1, Prdx1, Prkd3, Prodh2, Prph, Psma2, Psmb7, Psmd12, Psme1, Psme4, Pts, Pttg1ip, Pxmp2, Rab38,
Rack1, Ran, Rarres2, Rbp1, Rcbtb2, Retsat, RGD1561181, RGD1565157, Rida, Rnf19a, Rnls, Rpl12, Rpl39, Rps15, Rps17, Rps19, Rps3a, Rtl8a, Sc5d, Sccpdh, Scn4a, Scp2, Sdhb, Sdhd, Sec22b,
Selenof, Selenop, Selenow, Sephs2, Serpina10, Serpina3m, Serpina3n, Serping1, Sert1, Sigmar1, Slc10a1, Slc19a2, Slc22a1, Slc22a18, Slc25a30, Slc39a4, Smad5, Smpd1, Sod2, Spp2, Stac3, Steap3, Stmp1, Stt3b, Sub1,
Sult1b1, SULT1C1, Sult1e1, Sumo3, Swi5, Tmed9, Tmem205, Tmem50a, Tns1, Tpt1, Tram1, Tsc22d1, Tspan12, Tst, Ttc13, Txn1, Txndc12, Ugp2, Upb1, Uqcrc2, Use1, Uso1, Vegfa, Vps51, Wdr12,
Yipf1, Zfhx4, Zfp36l1, Zfyve21, Znrf1

Gene list: Phenothiazine-36 mg/kg in Corn Oil-Rat-Liver-0.25d
